BRD-K45861246_-666_MCF7_6.0_h_10.0_um
Homo sapiens, Harmonizome dataset LINCS L1000 CMAP Signatures of Differentially Expressed Genes for Small Molecules

Set type: small molecule perturbation
Association: gene-small molecule associations by differential expression of gene following small molecule perturbation
Measurement: gene expression by L1000 assay

Increased expression (22):
- COL11A1 (collagen type XI alpha 1 chain)
- PLA2G4A (phospholipase A2 group IVA)
- POSTN (periostin)
- PCK1 (phosphoenolpyruvate carboxykinase 1)
- SLC5A3 (solute carrier family 5 member 3)
- ARL4C (ARF like GTPase 4C)
- ASPN (asporin)
- ENPP2 (ectonucleotide pyrophosphatase/phosphodiesterase 2)
- HPGD (15-hydroxyprostaglandin dehydrogenase)
- ARNT2 (aryl hydrocarbon receptor nuclear translocator 2)
- RGCC (regulator of cell cycle)
- GAS6 (growth arrest specific 6)
- CLCA4 (chloride channel accessory 4)
- H2BC5 (H2B clustered histone 5)
- DNMT3A (DNA methyltransferase 3 alpha)
- GRB7 (growth factor receptor bound protein 7)
- CTNND1 (catenin delta 1)
- THBS2 (thrombospondin 2)
- XIST (X inactive specific transcript)
- PELI1 (pellino E3 ubiquitin protein ligase 1)
- DIPK1A (divergent protein kinase domain 1A)
- SLC27A3 (solute carrier family 27 member 3)

Decreased expression (10):
- 1060P11.3
- AKAP7 (A-kinase anchoring protein 7)
- BASP1 (brain abundant membrane attached signal protein 1)
- CYP1B1 (cytochrome P450 family 1 subfamily B member 1)
- FOXC1 (forkhead box C1)
- HMG20B (high mobility group 20B)
- RPS4Y1 (ribosomal protein S4 Y-linked 1)
- SERPINB6 (serpin family B member 6)
- SYBU (syntabulin)
- TSPAN8 (tetraspanin 8)
